Organism: Homo sapiens
Source: CM4AI KOLF21J CRISPRi Gene Perturbation Atlas, Harmonizome

Up-regulated genes (208):
CIITA RFPL2 SPSB4 SLC25A31 SRPRB BLNK GPR52 EP300 POGLUT2 ANKRD22 TEN1 ERGIC3 C1orf141 EXOC3L1 SLC38A8 C11orf91 SPAG1 DLK1 KL MLANA FZD1 TCP10L FCER1G TRIM55 NIBAN3
TMEM263 CBX8 VAT1 RASSF6 NXT1 FAM151A DZIP3 FNDC9 IL33 IARS1 C9orf152 CERKL DLGAP5 LRCOL1 KISS1 NT5DC4 TPRX1 PSG6 ICAM2 FBXW9 GPR55 RLN3 ATRNL1 SALL3 FNDC3A
RSPH6A SLX1A GPR101 SDSL DDT CCDC152 APOBEC3H BNIP3 CAPN9 LRFN2 PCDHGC5 ABCA4 GATA1 NAT9 ANKRD40CL NR1I3 JUP MS4A15 TNFRSF13B HOPX C3orf80 SDR16C5 PHOSPHO2 SAMD10 ALLC
CFAP184 CPLX3 GJB1 SDR9C7 LOC122319696 NUP98 FAM240C HBA1 SRGN S100B RHOXF2B PBDC1 CLDN2 ASB10 FAM180B DPP4 MS4A4E LRRC31 NPBWR1 SLC2A5 CLCF1 PAX7 POU3F2 GREM2 GIMAP1
ADH1A GRAP SAG TAF7L AGR2 HTD2 UNC93A FHL5 SHISAL2B PNLIPRP2 UGT2B4 THEMIS ROBO4 C18orf63 RTEL1 TP53I3 CHRM2 ARIH2 TM4SF19 ARID2 ITGB3 WDR70 GPX3 ACTMAP DPF3
SMIM43 ADGRA1 CCNB3 SIGLEC16 GGT6 SMIM32 RNF7 HEPN1 PTGDR2 PIN4 CASQ2 CD247 TCOF1 PFKFB2 LOC112694756 IL6 GPR12 PRR15L PRH2 TDO2 TEKT2 SIGLEC5 MSC INSM1 APOA5
TWIST1 CEACAM8 MYH13 H2BC3 ANKRD30B PROP1 KDM4B SLC2A7 FAM107A IQCK SLC32A1 SOCS5 PTH RIMBP2 UBE2L3 GAD2 BHMT2 SPP2 HTRA4 ZNF714 CIDEA LILRB3 BIRC7 KLHL33 GATA4
STX11 ZNF772 PPP1R13B BCL10 CELSR3 ITPRID2 OR7A17 MRPS5 MORN4 CIROZ ADAM21 EXOC1L PLAAT2 SIGLECL1 TEX13C AP1M2 NDST4 SEMA4G CRYL1 HBG2 CLDN9 AMOTL1 ERCC6 SYNE3 GRB2
WFIKKN2 PPIG NOTCH2NLB SLC22A13 KLK6 GALP CLEC18A SMIM10L2B

Silenced gene: FXYD6
